AC-21-PO16_1uM
Homo sapiens, Harmonizome dataset NIBR DRUG-seq U2OS MoA Box Gene Expression Profiles

Dose=1uM, (6-Oxo-[1]benzofuro[3,2-c]chromen-9-yl) sulfamate (Novartis, 44385311)

Link: https://pubchem.ncbi.nlm.nih.gov/compound/44385311
Set type: drug perturbation
Association: gene-drug perturbation associations by differential expression of gene following drug perturbation
Measurement: gene expression by RNA-seq

Increased expression (17):
CPA1, COX6B1, GSTP1, LGALS1, FAU, COX8A, RPS15, UBC, ATOX1, ROMO1, RPL36, NAA38, CCT7, TIMP1, RPL18A, CD59, RPL18

Decreased expression (2):
DNAAF5, PDE2A
